# BRD-A43286952

Organism: Homo sapiens
Source: Harmonizome dataset LINCS L1000 CMAP Chemical Perturbation Consensus Signatures
Set type: small molecule perturbation
Association: gene-small molecule associations by differential expression of gene following small molecule perturbation
Measurement: gene expression by L1000 assay

Decreased expression (2):
TLR4, TLR8
